# LJP007 MCF7 24H-dasatinib-3.33

Organism: Homo sapiens
Source: Enrichr library LINCS L1000 Chem Pert
Set type: genes differentially expressed after treatment with a drug or compound
Resource: https://clue.io/

Up-regulated or higher (86):
- GALNT6 (polypeptide N-acetylgalactosaminyltransferase 6)
- OSBPL10 (oxysterol binding protein like 10)
- MMP9 (matrix metallopeptidase 9)
- BEX3 (brain expressed X-linked 3)
- CIAPIN1 (cytokine induced apoptosis inhibitor 1)
- LAPTM5 (lysosomal protein transmembrane 5)
- PCDH9 (protocadherin 9)
- DLK1 (delta like non-canonical Notch ligand 1)
- ITGB5 (integrin subunit beta 5)
- MS4A1 (membrane spanning 4-domains A1)
- TOX3 (TOX high mobility group box family member 3)
- MARCKS (myristoylated alanine rich protein kinase C substrate)
- SLC12A2 (solute carrier family 12 member 2)
- CCL2 (C-C motif chemokine ligand 2)
- GDPD5 (glycerophosphodiester phosphodiesterase domain containing 5)
- SCNN1A (sodium channel epithelial 1 subunit alpha)
- PEG10 (paternally expressed 10)
- SCD (stearoyl-CoA desaturase)
- DUSP4 (dual specificity phosphatase 4)
- LAMA3 (laminin subunit alpha 3)
- TIMP1 (TIMP metallopeptidase inhibitor 1)
- TFF3 (trefoil factor 3)
- BIRC3 (baculoviral IAP repeat containing 3)
- EPHX1 (epoxide hydrolase 1)
- PLCB4 (phospholipase C beta 4)
- SLC2A1 (solute carrier family 2 member 1)
- GNG11 (G protein subunit gamma 11)
- CCL19 (C-C motif chemokine ligand 19)
- PLEKHB1 (pleckstrin homology domain containing B1)
- TFAP2A (transcription factor AP-2 alpha)
- SGCE (sarcoglycan epsilon)
- LAMP3 (lysosome associated membrane protein 3)
- MTSS1 (MTSS I-BAR domain containing 1)
- BASP1 (brain abundant membrane attached signal protein 1)
- MMP12 (matrix metallopeptidase 12)
- CELSR1 (cadherin EGF LAG seven-pass G-type receptor 1)
- IGF2BP3 (insulin like growth factor 2 mRNA binding protein 3)
- RGS1 (regulator of G protein signaling 1)
- EPHB2 (EPH receptor B2)
- DDX3Y (DEAD-box helicase 3 Y-linked)
- CD163 (CD163 molecule)
- DHCR7 (7-dehydrocholesterol reductase)
- S100P (S100 calcium binding protein P)
- CEACAM6 (CEA cell adhesion molecule 6)
- CEACAM5 (CEA cell adhesion molecule 5)
- CSF2RB (colony stimulating factor 2 receptor subunit beta)
- HLA-DQA1 (major histocompatibility complex, class II, DQ alpha 1)
- APOD (apolipoprotein D)
- ATP8A1 (ATPase phospholipid transporting 8A1)
- PPFIBP2 (PPFIB scaffold protein 2)
- PIR (pirin)
- DCN (decorin)
- AOC1 (amine oxidase copper containing 1)
- COL1A2 (collagen type I alpha 2 chain)
- IGFBP4 (insulin like growth factor binding protein 4)
- C1R (complement C1r)
- CLEC7A (C-type lectin domain containing 7A)
- C1QB (complement C1q B chain)
- TNFSF10 (TNF superfamily member 10)
- LCP1 (lymphocyte cytosolic protein 1)
- SUZ12 (SUZ12 polycomb repressive complex 2 subunit)
- RASSF2 (Ras association domain family member 2)
- IGKC (immunoglobulin kappa constant)
- ALDOA (aldolase, fructose-bisphosphate A)
- TCTN1 (tectonic family member 1)
- FADS1 (fatty acid desaturase 1)
- PTGS1 (prostaglandin-endoperoxide synthase 1)
- DUSP1 (dual specificity phosphatase 1)
- C1QA (complement C1q A chain)
- CLCN3 (Cl-/H+ antiporter 3)
- IER3 (immediate early response 3)
- C1S (complement C1s)
- MAOA (monoamine oxidase A)
- SPINK4 (serine peptidase inhibitor Kazal type 4)
- VCAM1 (vascular cell adhesion molecule 1)
- MAGEA3 (MAGE family member A3)
- SQLE (squalene epoxidase)
- RPS4Y1 (ribosomal protein S4 Y-linked 1)
- MAGEA6 (MAGE family member A6)
- KRT6A (keratin 6A)
- GPNMB (glycoprotein nmb)
- COLEC12 (collectin subfamily member 12)
- RNASE1 (ribonuclease A family member 1, pancreatic)
- ZBTB20 (zinc finger and BTB domain containing 20)
- PTPRN2 (protein tyrosine phosphatase receptor type N2)
- ROBO1 (roundabout guidance receptor 1)

Down-regulated or lower (38):
- MAN1A1 (mannosidase alpha class 1A member 1)
- TPM2 (tropomyosin 2)
- BTG3 (BTG anti-proliferation factor 3)
- CDC42 (cell division cycle 42)
- SPINK1 (serine peptidase inhibitor Kazal type 1)
- TM4SF4 (transmembrane 4 L six family member 4)
- S100A8 (S100 calcium binding protein A8)
- TRAPPC3 (trafficking protein particle complex subunit 3)
- KRT23 (keratin 23)
- DPH2 (diphthamide biosynthesis 2)
- SH3YL1 (SH3 and SYLF domain containing 1)
- FLNA (filamin A)
- GPX7 (glutathione peroxidase 7)
- MYOF (myoferlin)
- CSRP2 (cysteine and glycine rich protein 2)
- PIK3R1 (phosphoinositide-3-kinase regulatory subunit 1)
- FBXL12 (F-box and leucine rich repeat protein 12)
- PLSCR3 (phospholipid scramblase 3)
- NELL2 (neural EGFL like 2)
- DHRS2 (dehydrogenase/reductase 2)
- INPP4B (inositol polyphosphate-4-phosphatase type II B)
- ID4 (inhibitor of DNA binding 4)
- SKP1 (S-phase kinase associated protein 1)
- LAMP5 (lysosome associated membrane protein 5)
- ZDHHC6 (zDHHC palmitoyltransferase 6)
- XIST (X inactive specific transcript)
- HOXC6 (homeobox C6)
- PSCA (prostate stem cell antigen)
- ZNF423 (zinc finger protein 423)
- MSMB (microseminoprotein beta)
- GULP1 (GULP PTB domain containing engulfment adaptor 1)
- H3-3B (H3.3 histone B)
- TCF7L2 (transcription factor 7 like 2)
- UBR7 (ubiquitin protein ligase E3 component n-recognin 7)
- UGDH (UDP-glucose 6-dehydrogenase)
- ADIRF (adipogenesis regulatory factor)
- HSPH1 (heat shock protein family H (Hsp110) member 1)
- PLPP1 (phospholipid phosphatase 1)
